Organism: Homo sapiens
Source: Enrichr library L1000 Kinase and GPCR Perturbations
Set type: genes differentially expressed after knockdown, knockout, mutation or overexpression of the named gene
Resource: https://clue.io/

Up-regulated or higher (300):
INPP5J, KIF24, SLC25A30, HGC6.3, HECW1, SLC35G2, ABI2, SUPT7L, ITM2B, ITGB1, CEBPA, ENTPD1, PRPS1L1, SIM1, SCAND2P, CNTLN, MYO1A, GCNT2, JAM3, RAG2, SH2B2, SUGP1, B4GALT7, MCF2, KIF5C,
TSPAN9, TTBK2, FAAP24, PRND, PARVA, MAGEB4, APBB3, PKDREJ, BTNL3, MC5R, TRMT2A, ERCC2, CLCA4, BCL2L14, CSF3, H3C6, RECK, RPS6KA5, OR2J2, EGR1, IGHMBP2, ALPI, GCAT, KDM4B, VPS54,
EEA1, HTR2B, DOHH, MEG3, CDK17, FAM215A, ODR4, LMO4, DLG5, DESI1, TIMM8A, DGKI, BOK, LOC100127886, ITPK1, QTMAN, GP6, OR6A2, UNC5C, ZKSCAN8, NPY2R, DNAJC24, OR12D3, OPRM1, ELK4,
PEX7, TAAR2, SETDB1, DCAF10, DOCK6, PRODH, MRPS12, DSCR4, ZIC4, HIF1A, RPGR, CD53, NOL7, CACNA1C, PHLPP2, MAGOHB, GNL3LP1, HK3, ADAM20, GH2, SPTB, ZNF215, CASP9, SUPT5H, ITGAM,
ERMAP, STRN, OGFR, RFX3, EYA3, ANKH, ABO, HRH4, IER3IP1, DYNC2H1, ACSS3, TSHZ2, MAN2A2, METTL4, OVOL2, URB1, FZR1, BMP8A, VCPIP1, CYP11B2, PCDH1, INTS3, SPART, NMT2, CCT5,
CRYBG2, ENOSF1, MARCHF6, MGC2752, LRCH1, VPS13B, SDK2, GUCA1B, ZNF343, PLK3, NPY6RP, STK10, ERAP1, MTRF1L, GLP1R, CSN1S1, FCF1, ZNF335, ANKRD34C, DCX, CYRIB, ATP1A3, ADGRV1, MPDZ, MIA2,
RAD50, NAV3, SCN11A, ADGRE3, LOC100287387, CHRNB3, SLC43A1, CCNL2, DHX35, TCF20, FBXO38, OPRD1, ZNF287, ZNF10, GPR88, AURKB, RAB2A, PIK3C2G, BUB1B, PCGF1, SESN1, ARHGEF38, MDM4, GFM1, KDM4C,
ATP8B2, STAB1, ANKRD12, CHRNE, PHF20L1, EML2, PHF24, PHF14, EIF5B, BRAP, KPNA5, PSG7, OTULINL, PGAP2, SIRT3, OR1E1, SMIM2, PIGL, LOC257152, AGTR2, RTEL1, TMEM120B, OSBPL10, CACNG5, FGFR2,
ATN1, KCNK13, NID1, GPER1, GPX5, CA5A, ST20, KIR2DL1, SLC30A10, MYCBP2, PCSK6, FAM66D, PHEX, SH3PXD2A, BTG1, C8orf44, SLC16A7, HTR1E, PTCD2, CTIF, CHRNA10, RAB7A, ZNF507, GMEB1, DCAF17,
TAP2, DIAPH3, POU3F3, PAK1, EN1, C1orf54, MYLK, PSMC5, DRD5, SLC5A12, MAGEL2, UBXN2B, TIPRL, P2RY10, NOL10, TRIM27, SLC12A6, RAD54B, ERC1, KCNMB3, SOBP, FAM13C, DEPDC5, LUZP4, SLC23A2,
RAVER2, H2BC15, SLC17A6, GPR22, SLC24A1, LOC100506469, MYCT1, MRPS11, GLI1, CNNM1, CSN2, CHPF, OR2W1, SGTA, RIMS2, LMAN2, ZNF529, ZCCHC4, ZBBX, DHODH, DRG2, AP4S1, TUBA8, GAS8-AS1, ECSIT,
MTNR1B, TRAF2, MCHR1, BBS7, TNNT3, PRO2012, TRPA1, AVP, PRRC2A, CRELD1, PDZD2, UBE4B, DDX47, ARMC8, RMND5B, SLC30A5, AXIN1, MVD, PSG9, SOX1, LHX6, FAM184A, PPBPP2, RBM39, GPR75

Down-regulated or lower (300):
AAAS ABHD14A ABL1 ABRAXAS2 ACAD10 ACTR1A ADAM17 ADIPOR1 AGPAT5 AHCYL1 AIMP1 ALDOAP2 AMHR2 ANKMY1 API5 ARNT2 ASAP3 ASB8 ASPHD1 ATAD5 ATP6AP2 AZGP1 B3GALT4 B9D1 BEND5
BIRC2 BMAL2 BPIFA1 BRD7 BTBD18 BTK CABP1 CABP2 CACNA1S CACNG1 CALCA CALM1 CBARP CCDC198 CCDC28B CCDC57 CCDC85B CCR6 CD58 CDC20 CDKL5 CEACAM4 CELA2A CENPS CEP192
CEP55 CIITA CLCN3 CLPS CNOT8 COL6A2 COQ8A COTL1 COX16 CPA1 CPLX2 CPS1-IT1 CPSF1 CRYBA2 CRYGC CSDE1 CSF2 CSTF2 CTSL CUL4B CYP2A13 DCAF15 DEFA4 DEGS1 DLAT
DNASE2B DNM1 DNM2 DOK4 DPEP3 DPF2 DPYSL4 DR1 DUSP3 EFEMP2 ELF4 EOLA2 ERMP1 ETV2 EXOG F12 FGF16 FKBP6 FNDC11 FOXRED2 FRS3 GABRA3 GALNT11 GAS2L1 GDE1
GEMIN8 GJA1 GJB1 GJB3 GLB1L2 GMEB2 GOSR1 GPN3 GPR107 GPR137 GPRIN2 GRIN2D GTF2B GTF3C5 GYPE HABP4 HDAC7 HIRIP3 HMGCS1 HOOK2 HS1BP3 HTR1D HTRA2 ICAM1 IFNA6
IGF1R KCNC1 KDELR3 KHK KIR3DX1 KLF12 KLK8 KRT35 KRTAP1-3 LAT2 LGALS13 LGALS3 LIM2 LINC01711 LRRC42 LRRC61 LSG1 MAP4 MAP6D1 MAPKAPK3 MAT2A MC2R MCCC1 MCM2 MED31
MEN1 MEOX2 MMADHC MNMIP1 MRAS MTA2 MVB12B MYD88 MYH1 MYH13 MYOZ3 NAA40 NDUFA9 NEO1 NF2 NIN NKIRAS2 NKX3-1 NPPA NPTX2 NPTXR NRF1 NSDHL NSL1 NSUN5P2
ODF1 OGDHL OTUD7B OXA1L P2RX3 PACS2 PADI1 PAK6 PCNA PCNP PDCD6 PDIA5 PDLIM4 PEAK1 PEX16 PF4V1 PFN1 PHLDB1 PIGK PIGV PLA2G4A PMS2P1 PNLIPRP1 POLE3 POLL
POMT1 PPIEL PRICKLE3 PRKAG2 PRKN PSMB6 PSMD7 PTCD1 PTHLH PUS7L PYCR1 RANBP1 RASAL2 RBM12 RCE1 RCHY1 RCL1 RFC4 RND3 RNF126P1 RPL31 RPL39L RPL7A RPS10 RPS12
RPS6 RPS6KA3 SART3 SDHA SDHD SEMA5A SERGEF SERINC1 SF3B2 SHB SLC16A5 SLC22A2 SLC22A6 SLC26A4 SLC38A1 SLC4A2 SLC9A6 SMAD5 SMC1A SMPD1 SMURF1 SNRNP200 SNRNP27 SNX24 SOX14
SPOCK1 STAT5B SUOX TBC1D13 TCL6 TCP10L3 TFAP4 TGFA THOC6 TIMELESS TK1 TLX3 TMEM106C TMEM151B TMEM53 TMPRSS4 TNFRSF21 TNNC1 TNPO3 TOM1L1 TPPP TRAFD1 TRAPPC14 TRBC2 TRPC3
TRPC7 TRPM8 TSR1 TSSK1B TUBGCP4 UBA7 UBE2I UBL3 ULBP2 UPF3B VPS13C WDR26 WDR48 WNT1 XRCC6 YWHAZ ZC3H3 ZMIZ1 ZNF142 ZNF197 ZNF552 ZNF586 ZNF76 ZP2 ZSCAN12

Set: CDK10 knockdown 96h A375
